# PILRA

Organism: Homo sapiens
Source: Enrichr library LINCS L1000 CRISPR KO Consensus Sigs
Set type: genes differentially expressed after knockdown, knockout, mutation or overexpression of the named gene
Resource: https://maayanlab.cloud/sigcom-lincs/#/Download

Up-regulated or higher (246):
YTHDF1, GLS, DPYD, SMAD1, KRAS, ADI1, SPTBN1, ACP2, MT1E, BST2, ADH1B, TGFB1I1, CD300A, TM4SF1, DBN1, C1QB, REG1B, UGT2A3, PNMA2, GANAB, SLC67A1, RNPS1, PRKCSH, TCTA, CEACAM5,
NAT2, SLC46A3, TIMP4, IRS2, CADM1, HSD17B6, FMO5, ADAM10, ZBTB20, EMP3, COL4A2, REG3A, HMGCS1, NRN1, MCOLN1, PFN2, SORBS3, CHI3L1, HMGB3, VAV1, PROM1, CD320, EIF1AY, MEOX2, FKBP2,
SDF4, CTSS, ADGRE1, TMEM158, NR1I2, GABRE, LYPD1, ZG16, DPYSL3, BCHE, SLC1A3, NNMT, CAVIN1, TGFB1, HMGB1, RHOC, GCG, DAPK1, DEFA5, ITGB2, METRN, CES1, REG1A, C3, TSPYL5,
MS4A6A, IGFBP2, RPS4Y1, CYP1A2, PRR7, IARS2, C1QA, INHBA, SUB1, CP, SPHK1, SMAD7, IFITM2, CCND1, LGALS1, PRDX4, ABCA8, SRC, LRPAP1, MGP, PLA2G2A, RNASE1, PDLIM2, TYROBP, NUCB1,
NFAT5, LDOC1, SLC26A2, LRP1, MS4A4A, RABEP2, CRABP1, CDC45, NUP133, ACSL5, UGT2B17, CDC20, PUF60, KDM5D, SPINK2, ADAMDEC1, MAGEA6, TMEM123, LAT2, DEFA6, CD163, CD99, SPRY2, HOPX, KANK1,
PCK2, SMURF2, LY6E, DRAM1, KRT18, ST6GALNAC5, TIMM22, ALDH3A1, KDELR1, CPVL, VPS72, CLCA1, TACC1, SLCO1B3, NKX2-1, GRAMD4, NME4, CD14, PIK3R1, ACTB, SLC26A3, SPON2, DUSP4, ETV5, MFAP5,
FABP1, BBX, CYP27A1, CASP10, PXDN, KRT7, PDLIM3, TGM2, SEL1L3, CNOT7, EIF5A, LMO2, DDX42, ELK3, GSDME, NEUROD1, IFITM3, TIMP1, PCSK1, ATP10B, KCND3, MTUS1, DUSP5, SLCO2B1, DDX3Y,
LRP12, PPP1R14B, PTGIS, ADAMTS1, TRIM44, TSPAN4, NDFIP1, FXYD5, CALR, CYBA, BAD, ALCAM, ALDH1A2, CRIP2, APLP2, HYOU1, SFTPB, IQGAP2, APOC1, PON3, F12, IL13RA2, GNAS, TRIB3, POLD4,
SLC35A3, CXCL6, LTBP3, CD1D, CYP3A4, TNFAIP2, UBE2S, ODAM, TWF2, SOX11, NOVA1, HCLS1, MAGEA3, ALDH1A3, TPM4, STK25, CDH2, FHL1, PLD3, FN1, SLC5A6, MMP2, C9, EML3, PHACTR2,
CD84, WT1, BCAP31, MSR1, MALL, INSM1, POSTN, ANKRD10, ABHD2, VSIG4, PMP22, SPRED2, IRAK1, INPPL1, ZBTB38, MFHAS1, HOMER3, MAN2A1, RARRES1, FSTL1, RBPMS

Down-regulated or lower (244):
OLFML2B, SERPINB1, KLF11, ADIRF, PLCB1, SORD, HSPA12A, ADCY1, MAF, NQO2, TJP2, PBX3, TCN1, NMRK1, CAMK2N1, KRT14, FRZB, MEF2C, CSTA, CDH1, USP46, NAGK, ABHD4, RELB, AKAP9,
SLPI, SDC4, SERPINB5, CLIC3, PDCD4, STAR, NDRG1, BPGM, FCER1A, BCAS1, ARG1, NEBL, LRRC17, STC2, RNF5, DYSF, HSD11B2, EFEMP1, DEFB4A, FHOD3, NREP, KRT15, EZR, NVL, RGCC,
EGR1, LRRN3, SERPINB4, PRTN3, PEG10, SULT1C2, GSTM3, CALML3, TUBB2A, LOXL1, S100A7, YPEL5, FOSL2, MATN2, DNAJB9, CYCS, ATP6V1C1, HSPA1A, PTX3, P3H2, GALNT3, CAP2, BCL11A, ARG2, S100P,
BPHL, UBE2E3, CDK14, TKTL1, RAMP3, SLC35E3, ENOPH1, LTB, CHN1, MSMB, MAN1A1, NUDT3, CSRP2, AOC1, KCNJ15, RASL11B, ROBO1, AUTS2, CLC, SERPINI1, MS4A1, KRT13, RGS10, CRISP3, SERPINB3,
SPRR2B, HAL, COL16A1, THY1, HILPDA, TTN, CA12, ADM, NELL2, DMAC2L, S100A2, SERPINA1, KRT16, HSPA6, MAMLD1, WNT5A, SERINC5, TFRC, MPO, SERTAD2, CYTIP, SMC1A, PRSS21, DST, RCAN1,
KRT6A, S100A4, COL21A1, FAM162A, NOLC1, SPATS2L, SLC2A1, BHLHE41, OFD1, FRS2, SCNN1A, TMT1A, SEC31A, SH3YL1, ABHD5, BLNK, PTN, THBD, COL14A1, IFIT1, IL1RN, SPRR1A, CSNK2B, COG7, KRT17,
LDB2, BAMBI, DDIT3, HK2, TSC22D3, PI3, CPA3, EMCN, TACSTD2, MAFB, GPM6B, OPN3, TMEM45A, RCHY1, ADD3, RCAN2, SLC6A8, SPRR3, FBLN1, PWP1, GATM, MAL, DDAH1, EEF1E1, HIVEP2,
GCA, LYST, DAXX, ZNF395, CA2, AQP3, FMO1, ELANE, DCK, BPI, BIRC3, SERPINB9, MUC5AC, PRG2, TNNT1, CCR7, OGA, ZNF267, DLK1, MME, RHCG, CXCL8, EGR3, COL15A1, SNCAIP,
G0S2, CFD, TRH, HSPB8, ENPP2, CAV2, SLC2A3, SCGB2A1, CLEC2D, CYP4B1, GJA1, AZU1, DAZAP2, CTSV, WFDC1, NUDT4, FAT4, EGLN3, KRT5, NFYA, COXFA4L2, CST7, ZNF165, STEAP1, VAMP8,
S100A9, CCL17, EVI2A, FOXG1, ETS1, DEFA4, LTBP1, IVNS1ABP, TCL1A, RUNX1T1, CD248, NFKBIE, OARD1, SEMA3B, ANXA1, MS4A3, ABCF1, CHIC2, MECOM
